Organism: Homo sapiens
Source: Enrichr library Proteomics Drug Atlas 2023
Set type: proteins whose abundance changes after treatment with a compound
Resource: https://www.nature.com/articles/s41587-022-01539-0

Up-regulated or higher (148):
- ABCA3 (ATP binding cassette subfamily A member 3)
- ABHD3 (abhydrolase domain containing 3, phospholipase)
- ABTB1 (ankyrin repeat and BTB domain containing 1)
- ACSS2 (acyl-CoA synthetase short chain family member 2)
- ADGRG1 (adhesion G protein-coupled receptor G1)
- AHNAK2 (AHNAK nucleoprotein 2)
- APOB (apolipoprotein B)
- APOE (apolipoprotein E)
- AREG (amphiregulin)
- ARHGEF28 (Rho guanine nucleotide exchange factor 28)
- C4BPA (complement component 4 binding protein alpha)
- C7 (complement C7)
- CALCOCO2 (calcium binding and coiled-coil domain 2)
- CCND1 (cyclin D1)
- CD55 (CD55 molecule (Cromer blood group))
- CD63 (CD63 molecule)
- CDC42EP2 (CDC42 effector protein 2)
- CDKN1A (cyclin dependent kinase inhibitor 1A)
- CLK1 (CDC like kinase 1)
- COL6A6 (collagen type VI alpha 6 chain)
- CRIM1 (cysteine rich transmembrane BMP regulator 1)
- CYP51A1 (cytochrome P450 family 51 subfamily A member 1)
- DAP (death associated protein)
- DEPTOR (DEP domain containing MTOR interacting protein)
- DHCR7 (7-dehydrocholesterol reductase)
- DNMBP (dynamin binding protein)
- DUSP4 (dual specificity phosphatase 4)
- ECM1 (extracellular matrix protein 1)
- ELOVL6 (ELOVL fatty acid elongase 6)
- EPDR1 (ependymin related 1)
- ERG28 (ergosterol biosynthesis 28 homolog)
- F10 (coagulation factor X)
- F13A1 (coagulation factor XIII A chain)
- F2RL1 (F2R like trypsin receptor 1)
- FBXL20 (F-box and leucine rich repeat protein 20)
- FDFT1 (farnesyl-diphosphate farnesyltransferase 1)
- FGA (fibrinogen alpha chain)
- FGB (fibrinogen beta chain)
- FGFBP1 (fibroblast growth factor binding protein 1)
- FGFR4 (fibroblast growth factor receptor 4)
- FN1 (fibronectin 1)
- GALNS (galactosamine (N-acetyl)-6-sulfatase)
- GDF15 (growth differentiation factor 15)
- GINM1 (glycosylated integral membrane protein 1)
- GJB3 (gap junction protein beta 3)
- GPRC5A (G protein-coupled receptor class C group 5 member A)
- GRN (granulin precursor)
- H1-0 (H1.0 linker histone)
- H6PD (hexose-6-phosphate dehydrogenase/glucose 1-dehydrogenase)
- HGFAC (HGF activator)
- HMGCR (3-hydroxy-3-methylglutaryl-CoA reductase)
- HMGCS1 (3-hydroxy-3-methylglutaryl-CoA synthase 1)
- HMOX1 (heme oxygenase 1)
- HSD17B7 (hydroxysteroid 17-beta dehydrogenase 7)
- IDI1 (isopentenyl-diphosphate delta isomerase 1)
- IFNGR1 (interferon gamma receptor 1)
- INPP5J (inositol polyphosphate-5-phosphatase J)
- ITGB1 (integrin subunit beta 1)
- ITM2B (integral membrane protein 2B)
- ITM2C (integral membrane protein 2C)
- ITPRIPL2 (ITPRIP like 2)
- KMT2B (lysine methyltransferase 2B)
- LAMC2 (laminin subunit gamma 2)
- LAPTM4A (lysosomal protein transmembrane 4 alpha)
- LDLR (low density lipoprotein receptor)
- LIFR (LIF receptor subunit alpha)
- LMBRD1 (LMBR1 domain containing 1)
- LMF1 (lipase maturation factor 1)
- LPIN1 (lipin 1)
- LRP10 (LDL receptor related protein 10)
- LSS (lanosterol synthase)
- LTBP3 (latent transforming growth factor beta binding protein 3)
- MAP1LC3B2 (microtubule associated protein 1 light chain 3 beta 2)
- MFGE8 (milk fat globule EGF and factor V/VIII domain containing)
- MLXIPL (MLX interacting protein like)
- MSLN (mesothelin)
- MSMO1 (methylsterol monooxygenase 1)
- MSRB2 (methionine sulfoxide reductase B2)
- MVK (mevalonate kinase)
- NBR1 (NBR1 autophagy cargo receptor)
- NCOA4 (nuclear receptor coactivator 4)
- NDFIP1 (Nedd4 family interacting protein 1)
- NDFIP2 (Nedd4 family interacting protein 2)
- NDRG1 (N-myc downstream regulated 1)
- NDUFA11 (NADH:ubiquinone oxidoreductase subunit A11)
- NIBAN1 (niban apoptosis regulator 1)
- NPC1 (NPC intracellular cholesterol transporter 1)
- NR4A1 (nuclear receptor subfamily 4 group A member 1)
- NR4A2 (nuclear receptor subfamily 4 group A member 2)
- OPLAH (5-oxoprolinase, ATP-hydrolysing)
- OPTN (optineurin)
- P2RX4 (purinergic receptor P2X 4)
- PAH (phenylalanine hydroxylase)
- PBXIP1 (PBX homeobox interacting protein 1)
- PCDH1 (protocadherin 1)
- PCK2 (phosphoenolpyruvate carboxykinase 2, mitochondrial)
- PCMTD1 (protein-L-isoaspartate (D-aspartate) O-methyltransferase domain containing 1)
- PCSK9 (proprotein convertase subtilisin/kexin type 9)
- PDCD4 (programmed cell death 4)
- PGPEP1 (pyroglutamyl-peptidase I)
- PLD3 (phospholipase D family member 3)
- PPL (periplakin)
- PRXL2A (peroxiredoxin like 2A)
- PSAP (prosaposin)
- PTTG1IP (PTTG1 interacting protein)
- RBCK1 (RANBP2-type and C3HC4-type zinc finger containing 1)
- RBL2 (RB transcriptional corepressor like 2)
- RNF149 (ring finger protein 149)
- RPL35 (ribosomal protein L35)
- RPL36A (ribosomal protein L36a)
- SC5D (sterol-C5-desaturase)
- SCD (stearoyl-CoA desaturase)
- SCNN1A (sodium channel epithelial 1 subunit alpha)
- SDC4 (syndecan 4)
- SDHAF4 (succinate dehydrogenase complex assembly factor 4)
- SERINC5 (serine incorporator 5)
- SERPINE1 (serpin family E member 1)
- SLC38A2 (solute carrier family 38 member 2)
- SLC43A2 (solute carrier family 43 member 2)
- SLC49A4 (solute carrier family 49 member 4)
- SLC6A9 (solute carrier family 6 member 9)
- SLC7A11 (solute carrier family 7 member 11)
- SLFN5 (schlafen family member 5)
- SMARCA2 (SWI/SNF related BAF chromatin remodeling complex subunit ATPase 2)
- SQLE (squalene epoxidase)
- SQSTM1 (sequestosome 1)
- SREBF1 (sterol regulatory element binding transcription factor 1)
- STARD4 (StAR related lipid transfer domain containing 4)
- SULF2 (sulfatase 2)
- TACSTD2 (tumor associated calcium signal transducer 2)
- TAX1BP1 (Tax1 binding protein 1)
- TFDP2 (transcription factor Dp-2)
- THSD4 (thrombospondin type 1 domain containing 4)
- TM7SF2 (transmembrane 7 superfamily member 2)
- TMEM231 (transmembrane protein 231)
- TMEM248 (transmembrane protein 248)
- TMEM41B (transmembrane protein 41B)
- TMEM59 (transmembrane protein 59)
- TMEM87B (transmembrane protein 87B)
- TNFRSF10B (TNF receptor superfamily member 10b)
- TNFRSF21 (TNF receptor superfamily member 21)
- TNFSF9 (TNF superfamily member 9)
- TP53 (tumor protein p53)
- TP53I3 (tumor protein p53 inducible protein 3)
- TRIM2 (tripartite motif containing 2)
- TSPAN3 (tetraspanin 3)
- TTN (titin)
- VAV1 (vav guanine nucleotide exchange factor 1)

Down-regulated or lower (146):
GMNN CDCA5 DEPDC1 SKP2 SPAG5 PLK1 MKI67 SCARA3 NEIL3 ODC1 RGS3 KIF11 DES KLHL15 JAK3 PARPBP RAD54B TPX2 ATAD5 TTK KNL1 PRR11 MCM10 CDC6 KIF18A
PTTG1 HELLS CENPM CLSPN CHEK1 CENPF RAD54L TK1 CDCA3 KIF20B UCK2 NUF2 CDC20 KPNA2 PTPN18 VDR CCNE2 PRC1 FAM111B UBE2S ARHGAP11A ASPM ORC6 DNA2 FBXO5
STIL KIF20A TROAP ZNF282 TACC3 INCENP GAS2L3 SPDL1 KIF18B KNSTRN CCNA2 UHRF1 HIF1A TYMS CDCA8 ZNF367 NET1 GTSE1 HMMR G2E3 SORT1 CCNB2 MTFR2 TP73 PRELID1
CKAP2 CKAP2L DLGAP5 CDC25B CCDC138 ZGRF1 USP1 AURKA UBE2C PTK6 WDR54 LRR1 CDC7 AMD1 WDR76 SESTD1 BLM KIF2C SAPCD2 BUB1B PKMYT1 PRELID3B RAD18 RAD51AP1 KIFC1
NDC80 MIS18A NUSAP1 CENPE UBE2T ZNF714 TOP2A ANLN RNF138 OBI1 DEPDC1B RAD51 SACK1D CENPO ESCO2 RRM2 SGO2 PBK SUV39H1 DTL NFE2L3 SLF1 MIS18BP1 ESPL1 KIF22
USP37 SASS6 DIAPH3 PDSS1 SHCBP1 AURKB CEP44 PIMREG PCLAF EXO1 CCNB1 SMTN PABPC1 ARHGEF39 ECT2 PSRC1 CDCA2 DONSON BUB1 MELK ATAD2

Gene list: AZD4547
